Organism: Homo sapiens
Source: Harmonizome dataset CMAP Signatures of Differentially Expressed Genes for Small Molecules
Set type: small molecule perturbation
Association: gene-small molecule associations by differential expression of gene following small molecule perturbation
Measurement: gene expression by microarray

Increased expression (99):
- CYLC1 (cylicin 1)
- DYNC1LI2 (dynein cytoplasmic 1 light intermediate chain 2)
- PARP6 (poly(ADP-ribose) polymerase family member 6)
- UBXN1 (UBX domain protein 1)
- DGCR5 (DiGeorge syndrome critical region gene 5)
- USB1 (U6 snRNA biogenesis phosphodiesterase 1)
- STS (steroid sulfatase)
- CCL22 (C-C motif chemokine ligand 22)
- CLUHP3 (CLUH pseudogene 3)
- TAS2R10 (taste 2 receptor member 10)
- MTHFR (methylenetetrahydrofolate reductase)
- BCL2L11 (BCL2 like 11)
- ATP6V1C1 (ATPase H+ transporting V1 subunit C1)
- NEK11 (NIMA related kinase 11)
- IPO8 (importin 8)
- MST1 (macrophage stimulating 1)
- MYL4 (myosin light chain 4)
- GNA15 (G protein subunit alpha 15)
- CCDC85C (coiled-coil domain containing 85C)
- GABBR2 (gamma-aminobutyric acid type B receptor subunit 2)
- CLCN4 (Cl-/H+ antiporter 4)
- MMP10 (matrix metallopeptidase 10)
- ALDH1B1 (aldehyde dehydrogenase 1 family member B1)
- GEMIN8 (gem nuclear organelle associated protein 8)
- FBXW7 (F-box and WD repeat domain containing 7)
- OSBPL10 (oxysterol binding protein like 10)
- ZNF783 (zinc finger protein 783)
- SLC18A3 (solute carrier family 18 member A3)
- TTLL1 (TTL family tubulin polyglutamylase complex subunit L1)
- ARHGAP22 (Rho GTPase activating protein 22)
- IRGQ (immunity related GTPase Q)
- SQSTM1 (sequestosome 1)
- LSM14B (LSM family member 14B)
- ZNF318 (zinc finger protein 318)
- COL5A1 (collagen type V alpha 1 chain)
- INO80B (INO80 complex subunit B)
- LAMP1 (lysosome associated membrane protein 1)
- FGF12 (fibroblast growth factor 12)
- TLE6 (TLE family member 6, subcortical maternal complex member)
- P2RY6 (pyrimidinergic receptor P2Y6)
- INS (insulin)
- POLL (DNA polymerase lambda)
- LOC729164
- PMS2P2 (PMS1 homolog 2, mismatch repair system component pseudogene 2)
- PLCH1 (phospholipase C eta 1)
- RANBP1 (RAN binding protein 1)
- ELOA2 (elongin A2)
- SULT1A2 (sulfotransferase family 1A member 2)
- PER1 (period circadian regulator 1)
- CD6 (CD6 molecule)
- CHI3L2 (chitinase 3 like 2)
- AAMDC (adipogenesis associated Mth938 domain containing)
- MAP2K2 (mitogen-activated protein kinase kinase 2)
- ELP1 (elongator acetyltransferase complex subunit 1)
- CLEC16A (C-type lectin domain containing 16A)
- KCTD17 (potassium channel tetramerization domain containing 17)
- PDLIM7 (PDZ and LIM domain 7)
- CPNE7 (copine 7)
- TLE2 (TLE family member 2, transcriptional corepressor)
- EPAS1 (endothelial PAS domain protein 1)
- DENND2D (DENN domain containing 2D)
- CLN8 (CLN8 transmembrane ER and ERGIC protein)
- GUCY1B2 (guanylate cyclase 1 soluble subunit beta 2 (pseudogene))
- ASIC3 (acid sensing ion channel subunit 3)
- IL1RAPL2 (interleukin 1 receptor accessory protein like 2)
- ELAC2 (elaC ribonuclease Z 2)
- ZER1 (zyg-11 related cell cycle regulator)
- MLLT10 (MLLT10 histone lysine methyltransferase DOT1L cofactor)
- LAMB4 (laminin subunit beta 4)
- ERC2-IT1 (ERC2 intronic transcript 1)
- PLP1 (proteolipid protein 1)
- FAABTP (fatty acid amide binding transmembrane protein)
- KRT34 (keratin 34)
- EFNB1 (ephrin B1)
- ITGAX (integrin subunit alpha X)
- SIX3 (SIX homeobox 3)
- ZMIZ2 (zinc finger MIZ-type containing 2)
- XPNPEP1 (X-prolyl aminopeptidase 1)
- CAMK2B (calcium/calmodulin dependent protein kinase II beta)
- SLC44A1 (solute carrier family 44 member 1)
- KYNU (kynureninase)
- TOP3A (DNA topoisomerase III alpha)
- ARHGEF16 (Rho guanine nucleotide exchange factor 16)
- KRTAP9-9 (keratin associated protein 9-9)
- COL11A2 (collagen type XI alpha 2 chain)
- NOX1 (NADPH oxidase 1)
- EHD1 (EH domain containing 1)
- TEAD3 (TEA domain transcription factor 3)
- RAD54B (RAD54 homolog B)
- CAMSAP1 (calmodulin regulated spectrin associated protein 1)
- ATAD5 (ATPase family AAA domain containing 5)
- PRELID3A (PRELI domain containing 3A)
- TPP1 (tripeptidyl peptidase 1)
- ZNF606 (zinc finger protein 606)
- ODAD2 (outer dynein arm docking complex subunit 2)
- MADCAM1 (mucosal vascular addressin cell adhesion molecule 1)
- WDTC1 (WD and tetratricopeptide repeats 1)
- GPD2 (glycerol-3-phosphate dehydrogenase 2)
- ACTR5 (actin related protein 5)

Decreased expression (97):
AAR2, ACTR1B, AFAP1, APOLD1, ARHGEF28, ARID4A, ARL14, ASB8, ATP7B, B4GALT2, BCAS4, BCKDHA, BRWD1, C1orf159, C21orf91, CAPN15, CATSPERZ, CDKN2D, CEMIP2, CENPT, CFAP69, CSGALNACT1, CXCL3, CYB5R4, CYP7B1,
DDX31, DDX60, ECM1, EGF, EGLN2, EMSY, GBX2, GLCE, GLT8D2, H2AC14, H3C8, HIKESHI, HMG20A, HOXC10, IFNA14, IFT56, KIAA0894, KIF13B, LYL1, MAGEF1, MAP3K14, MAPK3, MATCAP2, MFSD11, MITF,
MYLK, NDP, NPDC1, NPFFR1, NR3C2, NUP62CL, NXPE3, OAS3, OTUD3, P3H1, PAFAH1B2, PAQR6, PCBP4, PEX13, PGGT1B, PHC1, PHKG2, PID1, PIM1, PLIN3, PTGER2, RAI2, RNF19A, RPL10L, RUSC2,
SCAMP5, SERPINH1, SGTA, SLC75A1, TIPARP, TLN1, TMEM209, TRAF6, TRMT2A, TSPYL2, TUBA3D, TUT1, UBXN6, USP27X, WDR37, YJU2, ZBTB48, ZKSCAN4, ZNF254, ZNF324, ZNF804A, ZNF862

Set: praziquantel-5874
